# LJP006 SKBR3 24H-BI-2536-0.12

Organism: Homo sapiens
Source: Enrichr library LINCS L1000 Chem Pert
Set type: genes differentially expressed after treatment with a drug or compound
Resource: https://clue.io/

Up-regulated or higher (45):
LBH SPA17 H2BC5 CEMIP2 VIM AURKA LGALS1 AMIGO2 H2BC12L HOPX TUBA1A H2BC12 CALM1 LAGE3 UBE2S DDX3Y DAPK1 TFPI2 IGFBP2 LMO3 EIF1AY MCOLN1 SCGB1A1 MXRA7 SLC34A2
UCHL1 TUBB3 SFTPC CASP3 CAV1 COL11A1 PTGDS CDC20 PLK1 RBP1 EEF1A2 HEBP1 TUBB6 NRG1 APMAP GALNT1 RPS4Y1 NT5E GSTZ1 DSE

Down-regulated or lower (69):
SCD, MTUS1, TCIM, PTGER3, MAGEA6, ZBTB18, GBP2, SORBS1, STEAP1, GBP1, PLAAT4, MAP3K5, DNAJC12, VNN1, PYCR1, S100P, AKR1C1, CPE, GNL3, PLAC8, ZDHHC6, FXYD3, PGGHG, CD200, NOS3,
HSPA6, POLE2, PRKCD, SULT1C2, EIF1AX, CCNE2, TBC1D4, CA12, IFRD2, MLPH, AKR1C2, SORL1, CDKN1C, GLUD1, RCAN1, ABLIM1, GULP1, MYC, SLCO4A1, GDF15, HSPA1A, FAS, FASN, NAMPT, KDELR3,
LYPLA1, TSPAN8, XBP1, CCL20, PAICS, CCL2, F2RL1, SLC35F2, NREP, ADH5, TGFB3, MAGEA3, DCN, SFN, BACE2, TMPO, TM4SF1, AZGP1, AKR1C3
